Organism: Homo sapiens
Source: Enrichr library RNAseq Automatic GEO Signatures Human
Set type: genes differentially expressed between conditions of a GEO RNA-seq study

Up-regulated or higher (250):
ABCA1, AC010980.2, ACP3, ADA2, ADAM28, ADAMTS1, ADAMTS5, ADRB1, ADRB2, AFF3, AK4, ANKRD28, ANKRD33B, ANXA2, APAF1, ARHGAP17, ARHGAP25, ARHGAP26, ARID5B, ARL4C, ARPC5, ARRB2, ATP5F1E, ATP8A2, ATXN1,
B2M, BASP1, BNIP3L, BTG1, C12orf57, C12orf75, C19orf38, CA2, CACNB4, CAPN2, CAV1, CBFA2T3, CBX6, CCNA1, CCR2, CD36, CD52, CD74, CD84, CD86, CD93, CDC42EP3, CES1, CFD, CHST2,
CLEC12A, CORO1A, CPNE3, CPVL, CST3, CX3CR1, CXXC5, CYP1B1, CYTIP, DAB2, DBI, DENND1C, DHRS9, DKK2, DMXL2, DPYSL2, DPYSL3, DTNA, EBF1, EEPD1, ELL2, ENC1, EVI2B, FADS1, FCGR2A,
FCGR2B, FOSL2, FRY, FTL, FYB1, GABRA4, GAPT, GBP2, GLIPR1, GLIPR2, GNAI2, GNG11, GPR183, GPR85, GRK3, GTSF1, HACD4, HAL, HCST, HEXB, ICAM3, IDS, IL10RA, IL13RA1, IL16,
IL17RA, IL1RN, IL32, IL6R, IL7R, ILDR2, IPCEF1, IQGAP2, IRS2, ITGB2, KCNAB2, KCNE3, KIAA0040, KIAA0408, KLF6, KLHL4, LILRA2, LILRB2, LILRB4, LMNA, LPXN, LRP3, LY86, MACROH2A1, MAP7,
MAPK14, MARCKS, MCEMP1, MCUB, MMP2, MNDA, MPO, MS4A3, MSC, MSRB1, MSRB3, MT1F, MTUS1, MYCBP2, MYLIP, MYO1E, N4BP2L1, NAGA, NAV1, NAV3, NFATC2, NFE2, NHERF1, NLRC3, NPC2,
NRP1, NT5DC2, NXT2, OFD1, OLIG1, OLIG2, OTULINL, OXTR, PAQR8, PDE3A, PDE3B, PDGFC, PELI2, PKIB, PLD1, PLD4, PLEKHA2, PLXDC2, PRCP, PRICKLE1, PRKAR2B, PTGER4, PTMS, PTPRC, PTPRE,
RAB11FIP1, RAB37, RAB7B, RALGAPA2, RBM47, RGS18, RNF175, RP11-403I13.4, RPL28, RUNX1, S100A4, S100A6, S100A8, SAMHD1, SAMSN1, SASH1, SAT1, SEMA3A, SERF2, SERPINB8, SESN3, SEZ6L2, SH3BGRL3, SH3BP5, SH3RF1,
SKAP2, SLC36A1, SLC43A2, SLC44A1, SLC8A1, SLCO3A1, SLITRK5, SLPI, SNX20, SORL1, SP100, SPEF2, ST3GAL6, STAB1, STARD13, SYT11, TAGAP, TBXAS1, TENT5A, TESC, TFAP2C, TFEC, TGFB2, THBD, TIFAB,
TIMP1, TLR2, TMEM170B, TNFAIP8, TNFSF10, TNFSF13B, TNFSF14, TNNT1, TSHZ3, TSPAN14, TSPOAP1, TUBA1A, TUBA4A, TYROBP, UPB1, UQCC5, VIT, WDR5, WNT6, XYLT1, ZBED11, ZEB1, ZNF33A, ZNF438, ZNF740

Down-regulated or lower (250):
AARS1, ADAT2, ADD2, ADGRL1, AHI1, AJUBA, AK6, ANXA2R, ANXA4, APBA2, AR, ARHGAP11A, ARIH2, ASF1A, ASNS, ATF4, BAG2, BANK1, BATF3, BCAT1, BLM, BMI1, C6orf120, CACNA2D4, CAD,
CALU, CAMKK2, CBS, CCDC34, CCN6, CCND1, CD320, CD38, CDC42EP1, CDK13, CDK4, CENPV, CHCHD10, CHCHD7, CHD7, CHRFAM7A, CHST4, CNOT6L, COL27A1, COPS2, CSRP3, CTH, CTSG, CYP4V2, DACH1,
DBNDD2, DCAF10, DDIT4, DIS3L, DLGAP4, DLX6, DNAJC1, DNASE2, DYNC1I1, ECI1, EFNA5, EGLN1, EIF2S2, EIF4E3, EIF4EBP1, ERAP2, ESF1, EXOSC4, EXOSC8, FAF1, FAM20C, FARSA, FBRSL1, FES, FGR,
FOXD1, FOXP1, GAB2, GCSH, GGA2, GJA3, GMCL1, GMPS, GOLGA8N, GOT1, GRB10, H6PD, HAUS6, HDLBP, HES1, HMGA2, HMX2, HNRNPLL, HOMER1, HOXA13, HOXA3, HOXA5, HOXC9, HSPA4L, IER2,
IFT38, IGF2BP2, IL23R, INPPL1, INTS13, IRF1, ITGB1, IVNS1ABP, JCAD, KCNG1, KCTD15, KDM5B, KDM7A, KRAS, KRR1, LMAN1, LNPK, LOC102724560, LONP1, LRG1, LRPPRC, LSM8, LSMEM2, LYAR, MAGOHB,
MAP1B, MEF2C, MEIS1, METRNL, MEX3A, MIR1915HG, MND1, MNS1, MRPS30, MTHFD1L, MTHFD2, MYADM, MYO6, NAA16, NCAM2, NCKAP1, NCS1, NDUFAF3, NEXN, NFIA, NFIX, NIPA1, NKAPP1, NOG, NOL7,
NPR3, NR1D1, NR2F1, NUCB2, NUP88, ONECUT2, PAICS, PALS2, PARP14, PAWR, PAX5, PBX3, PDCD6IPP1, PDCD6IPP2, PDK1, PDLIM5, PDP2, PGAP4, PGM3, PHGDH, PHIP, PIGL, PLXNA1, POLR3G, POU3F2,
PPP2R3B, PROK2, PRR29, PSAT1, PSME2, PSMG1, PSMG4, PSPH, PTER, PTK2, PTPRN2, PUS1, PYCR1, QPRT, RAB11FIP2, RABGAP1L, RAP1GAP2, RBCK1, RCN1, RDX, REEP3, RET, RHOBTB3, RIPK2, RTCA,
RUMY1, S100P, SENP6, SESN2, SHOX2, SKIDA1, SLC16A1, SLC22A23, SLC25A4, SLC2A5, SLC43A1, SMAGP, SMIM10, SNAPC1, SNTB2, SOBP, SOCS2, STC2, STOML2, STRBP, STXBP5, SYNPO2, TBC1D16, TBL2, TCF12,
TCOF1, THOC2, TIMM9, TLN2, TLNRD1, TMEM65, TPD52, TRIB1, TRIB3, TRIM13, TRIM59, TTC28, UBA2, UBASH3B, USP31, VKORC1L1, VLDLR, WARS1, WHAMMP3, WNK1, XBP1, XG, YARS1, ZBED3, ZNF521

Gene set: Histone-Methyltransferase Dot1L Antileukemic Dataset GSE149184 1
Study: GSE149184
